Down-regulated Genes In HD Vs Control iPSCs After 45 D Of Differentiation E-MTAB-5964
Homo sapiens, Enrichr library HDSigDB Human 2021

Study: E-MTAB-5964
Set type: gene signatures collected for Huntington's disease research
Resource: https://www.hdinhd.org/

Genes (70):
- IDH3A (isocitrate dehydrogenase (NAD(+)) 3 catalytic subunit alpha)
- AKR1C4 (aldo-keto reductase family 1 member C4)
- HLA-DRB4 (major histocompatibility complex, class II, DR beta 4)
- APOBEC3B (apolipoprotein B mRNA editing enzyme catalytic subunit 3B)
- LILRB2 (leukocyte immunoglobulin like receptor B2)
- PLA2G1B (phospholipase A2 group IB)
- LILRA4 (leukocyte immunoglobulin like receptor A4)
- FOLR2 (folate receptor beta)
- ATP5MK (ATP synthase membrane subunit k)
- LILRA2 (leukocyte immunoglobulin like receptor A2)
- SLC16A5 (solute carrier family 16 member 5)
- POLD4 (DNA polymerase delta 4, accessory subunit)
- LILRB1 (leukocyte immunoglobulin like receptor B1)
- STING1 (stimulator of interferon response cGAMP interactor 1)
- HLA-DRB3 (major histocompatibility complex, class II, DR beta 3)
- EXO1 (exonuclease 1)
- GPR34 (G protein-coupled receptor 34)
- SLC38A10 (solute carrier family 38 member 10)
- TMEM125 (transmembrane protein 125)
- LILRA6 (leukocyte immunoglobulin like receptor A6)
- APOBEC3H (apolipoprotein B mRNA editing enzyme catalytic subunit 3H)
- HLA-DRB5 (major histocompatibility complex, class II, DR beta 5)
- CAPN12 (calpain 12)
- FOLR3 (folate receptor gamma)
- KYNU (kynureninase)
- TEAD4 (TEA domain transcription factor 4)
- APOBEC3F (apolipoprotein B mRNA editing enzyme catalytic subunit 3F)
- MXRA8 (matrix remodeling associated 8)
- F3 (coagulation factor III, tissue factor)
- NCF4 (neutrophil cytosolic factor 4)
- APOBEC3G (apolipoprotein B mRNA editing enzyme catalytic subunit 3G)
- FAM217B (family with sequence similarity 217 member B)
- SDSL (serine dehydratase like)
- TPCN2 (two pore segment channel 2)
- ACOT11 (acyl-CoA thioesterase 11)
- RASGRP3 (RAS guanyl releasing protein 3)
- WNT2 (Wnt family member 2)
- RGN (regucalcin)
- ANO9 (anoctamin 9)
- SMIM24 (small integral membrane protein 24)
- HABP2 (hyaluronan binding protein 2)
- DUSP22 (dual specificity phosphatase 22)
- SLC12A2 (solute carrier family 12 member 2)
- SLC40A1 (solute carrier family 40 member 1)
- LILRA3 (leukocyte immunoglobulin like receptor A3)
- VSIG4 (V-set and immunoglobulin domain containing 4)
- OGFRL1 (opioid growth factor receptor like 1)
- NAAA (N-acylethanolamine acid amidase)
- LILRB5 (leukocyte immunoglobulin like receptor B5)
- MINDY4 (MINDY lysine 48 deubiquitinase 4)
- TSPAN12 (tetraspanin 12)
- AKR1C3 (aldo-keto reductase family 1 member C3)
- CDC42EP1 (CDC42 effector protein 1)
- PLEK (pleckstrin)
- HLA-DRB1 (major histocompatibility complex, class II, DR beta 1)
- AKR1C1 (aldo-keto reductase family 1 member C1)
- GBE1 (1,4-alpha-glucan branching enzyme 1)
- MNS1 (meiosis specific nuclear structural 1)
- APOBEC3D (apolipoprotein B mRNA editing enzyme catalytic subunit 3D)
- HCLS1 (hematopoietic cell-specific Lyn substrate 1)
- APOC2 (apolipoprotein C2)
- BPIFB4 (BPI fold containing family B member 4)
- EFHC2 (EF-hand domain containing 2)
- AKR1C2 (aldo-keto reductase family 1 member C2)
- CD300A (CD300a molecule)
- MAGED2 (MAGE family member D2)
- PKHD1L1 (PKHD1 like 1)
- LILRA1 (leukocyte immunoglobulin like receptor A1)
- TMT1B (thiol methyltransferase 1B)
- RBKS (ribokinase)
